# Lilrb3 Ilt5 Elicits Immununomodulation GSE151675 1

Organism: Homo sapiens
Source: Enrichr library RNAseq Automatic GEO Signatures Human
Set type: genes differentially expressed between conditions of a GEO RNA-seq study

Up-regulated or higher (250):
A1BG, ABHD12, ABHD14B, ABRAXAS1, AC010970.2, ACADSB, ACRBP, ACSF2, ADA, ADAM19, ADAM28, ADAMDEC1, ADGRE1, AFF1, AKR1B1, ALDH1A1, ALDH6A1, ALOX15B, ALOX5, AMDHD2, ANKRD33B, APBA3, APBB1, APOL3, ARHGAP25,
ARID3B, ASAH1, ATP6V0D2, AUTS2, BBS1, BBX, BCL11A, BDH1, BIRC3, CALCRL, CAPN5, CASTOR1, CATSPERG, CCNG2, CCNYL1, CCR7, CD34, CD38, CD47, CD48, CDKN1C, CDPF1, CERS4, CH507-42P11.8, CHI3L1,
CHIC1, CLIC2, CLIP4, CPLANE1, CR1, CTD-2192J16.17, CTPS2, CTSS, CWF19L2, CXCL10, CXCL2, CYRIA, DAPK1, DDB2, DDX60, DHRSX, DSC2, DSG2, EEF1A1P4, EIF2AK2, EMBP1, EPB41, ETAA1, ETV3, ETV3L,
FBXO4, FCHSD2, FER, FOXO4, FUCA1, FXYD6, FYB1, GADD45B, GATA2, GIMAP5, GNB5, GPNMB, GPR141, GPR157, H4C15, HERC5, HEXA, HIVEP2, HLX, HMGB3, HPS3, HS3ST2, HSD17B11, HSD17B4, HSPA2,
IDO1, IFIH1, IFIT1, IFIT2, IFITM3, IFT43, IL18BP, ITM2C, KBTBD4, KCNMA1, KLHDC8B, LAMP3, LGMN, LIG1, LINGO3, LRBA, LRFN1, MCM2, MFGE8, MIMS2, MN1, MPST, MSI2, MTATP6P1, MTND1P23,
MTRNR2L10, MTRNR2L11, MTRNR2L12, MTRNR2L4, MTRNR2L6, MTRNR2L8, MTURN, MYO1G, NCF4, NEUROD2, NFKBIZ, NHSL2, NICN1, NOP53, NR1D2, NUB1, NUPR1, ORAI1, OSBPL1A, OTOA, OXCT1, OXER1, PABPC4, PCTP, PDCD1LG2,
PDCL, PDE4B, PDGFC, PEAK3, PEBP1, PELI1, PHACTR1, PIGBOS1, PIM2, PLAC8, PLEKHA5, PLPP6, PNRC1, PPM1K, PPP2R3A, PRC1, PRLR, PSMB9, RAB11FIP3, RAB37, RAB9A, RALGAPA2, RALGPS1, RASGRP3, REPIN1,
RGL1, RIGI, RNASEK-C17orf49, RND1, RNF144A, RNF144B, RNF213, RP11-162P23.2, RP11-574K11.31, RP11-848G14.5, RSAD2, RYBP, SAMD9L, SAMSN1, SCARB1, SELPLG, SERINC2, SERINC5, SERPINB9, SETDB2, SFR1, SGCB, SH3GLB2, SINHCAF, SLAMF6,
SLC37A1, SLC45A4, SLC48A1, SLFN5, SNN, SNX29, SOCS1, SOX13, SPART, SPATA6, SPIN4, STARD13, TCAF2, TECRP1, TGM5, THBS1, TIPARP, TJP2, TLE4, TLR5, TLR8, TMEM123, TNFAIP6, TNFRSF8, TNFSF12,
TNFSF12-TNFSF13, TPRA1, TRAFD1, TRPM4, TSHZ1, TUFT1, USP18, VPS8, VSIG10, XAF1, XCR1, ZBED1, ZBTB10, ZBTB20, ZBTB3, ZBTB4, ZBTB8A, ZC3H12D, ZFAND5, ZHX1-C8orf76, ZNF154, ZNF160, ZNF292, ZNF433, ZNF442

Down-regulated or lower (250):
ABCB4, ABITRAM, ACAT2, ADAM15, ADARB1, ADGRE5, ALCAM, ARAP3, AREG, ARHGAP20, ARID5B, ARL1, ASCL2, ATP1B1, AVPI1, BMERB1, BZW1P2, C1orf54, C2orf69, CA2, CACNA2D4, CALHM2, CARNMT1, CASS4, CAVIN1,
CD1C, CD1D, CD276, CD52, CDK16, CDKN2A, CH507-9B2.5, CHD7, CHSY1, CKS1B, CLEC5A, CLECL1, CLUH, CMTM4, COA6, COA7, COPS8, COQ9, CSF1, CTPS1, CTU2, DAGLA, DBR1, DEPDC5, DHX30,
DLAT, DNAAF10, DOCK10, DOCK6, DOLPP1, DOT1L, DUSP7, EIF4E, ELMO2, ENOPH1, EPS8, ERCC1, ERLIN1, EXD2, EXOSC7, FABP5, FAM3C2P, FANCE, FARSB, FBXO38, FBXO45, FCGR1A, FCGR1BP, FHOD1, FLT1,
FUOM, FXN, GCFC2, GGCT, GNPNAT1, GOT1, GPAT3, GPATCH4, GPT2, GPX3, GSN, HDAC9, HEATR1, HEATR3, HGH1, HIVEP3, HOMER1, HPCAL1, IARS1, IKBIP, IL27RA, IMP4, ING2, INHBA, INTS13,
IPO13, IRGQ, ITGAM, ITPRIP, ITPRIPL2, LAT2, LIMK1, LMNB2, LPCAT2, LRCH1, LRP3, LRRC8B, MAP4K3, MAST2, MEF2A, METAP1, MEX3B, MICAL2, MIMS1, MINPP1, MORC2, MRPL17, MRPL38, MTARC1, MYBBP1A,
MYO6, NAA10, NABP2, NCBP1, NCBP2, NCDN, NCLN, NES, NME1, NOP16, NR2F6, NSFP1, NTSR1, NUBP2, NUDCD2, NUDT18, NUMB, NUP188, OTUB2, P2RX1, PCDHGC3, PEX10, PFAS, PGAM5, PGM2,
PHETA1, PIEZO1, PIGX, PLA2G15, PNO1, PNP, POC1B-GALNT4, POLR1A, POLR2H, POLR2J2, PPAN, PPARGC1B, PPAT, PPFIBP1, PPM1M, PRKCA, PSD4, PSPH, PTPN6, PTPN7, RAB7B, RAC2, RANGAP1, RAPH1, RASA1,
RASA3, RASA4DP, RASAL2, RASL11A, RCAN1, RDH10, REEP3, RNF122, RNF141, RP5-1022E24.6, RPP40, RPUSD1, RRP15, RUVBL1, SCML2, SERF1B, SFMBT2, SGMS2, SIGLEC9, SLC12A6, SLC25A25, SLC30A1, SLC35B4, SLC4A7, SLC7A5,
SLC9A7, SMAD7, SMYD5, SNAI3, SPINT1, SPRED1, SPRY2, SRD5A3, SRM, SRP9P1, SRPRB, SSBP4, ST20-MTHFS, ST3GAL4, ST6GALNAC6, STARD8, STK38L, SYVN1, TCF7L2, TEX2, TGFB1, THOC3, TIMM21, TIMM22, TMEM121B,
TMEM158, TMEM201, TNFRSF10A, TNFRSF12A, TOB1, TP53I11, TRAP1, TREM2, TRIB3, TRMT6, TRUB2, TTI1, TWSG1, TXNDC9, UBA2, UCK2, UST, VASH1, VPS37B, WDR3, WDR46, ZNF322P1, ZNF584, ZNF620, ZNG1F

Study: GSE151675
